Set: CRCGN010_HEPG2_24H:F18
Species: Homo sapiens
Database: Harmonizome dataset Carcinogenome Chemical Perturbation Carcinogenicity Signatures
Description: dimethylformamide 1.33 um perturbation at 24 h in HEPG2 (Carcinogenome)
Set type: small molecule perturbation
Association: gene-small molecule perturbation associations by differential expression of gene following small molecule perturbation
Measurement: gene expression by L1000 assay

Increased expression (37):
- ABCC5 (ATP binding cassette subfamily C member 5)
- IKBKE (inhibitor of nuclear factor kappa B kinase subunit epsilon)
- CHN1 (chimerin 1)
- NUDT9 (nudix hydrolase 9)
- CIAO3 (cytosolic iron-sulfur assembly component 3)
- INPP4B (inositol polyphosphate-4-phosphatase type II B)
- GPER1 (G protein-coupled estrogen receptor 1)
- LYN (LYN proto-oncogene, Src family tyrosine kinase)
- CARMIL1 (capping protein regulator and myosin 1 linker 1)
- C2CD2 (C2 calcium dependent domain containing 2)
- LPAR2 (lysophosphatidic acid receptor 2)
- HOXA10 (homeobox A10)
- HDGFL3 (HDGF like 3)
- PEX11A (peroxisomal biogenesis factor 11 alpha)
- RXYLT1 (ribitol xylosyltransferase 1)
- ADRB2 (adrenoceptor beta 2)
- DIPK1A (divergent protein kinase domain 1A)
- TREM1 (triggering receptor expressed on myeloid cells 1)
- CCNF (cyclin F)
- MAPKAPK5 (MAPK activated protein kinase 5)
- HSPA8 (heat shock protein family A (Hsp70) member 8)
- JADE2 (jade family PHD finger 2)
- PSMB8 (proteasome 20S subunit beta 8)
- DYNLT3 (dynein light chain Tctex-type 3)
- KIF5C (kinesin family member 5C)
- PFKL (phosphofructokinase, liver type)
- DIXDC1 (DIX domain containing 1)
- EPN2 (epsin 2)
- ANO1 (anoctamin 1)
- RAB4A (RAB4A, member RAS oncogene family)
- GATA2 (GATA binding protein 2)
- LCN2 (lipocalin 2)
- COPS7A (COP9 signalosome subunit 7A)
- CDC45 (cell division cycle 45)
- GARRE1 (granule associated Rac and RHOG effector 1)
- GNA14 (G protein subunit alpha 14)
- SLC25A14 (solute carrier family 25 member 14)

Decreased expression (26):
IARS2, OXA1L, ST6GALNAC2, HERPUD1, ADI1, PCNA, GNAS, TARBP1, MRPS2, CASP7, SLC7A5, MAPK13, NISCH, TM9SF3, UGDH, SLC35F2, TCTN1, GLB1L, PEG10, KDM3A, IDH1, PLA2G15, DDX19B, NARS2, TXNDC9,
HSD17B11
